Organism: Homo sapiens
Source: Harmonizome dataset CMAP Signatures of Differentially Expressed Genes for Small Molecules
Set type: small molecule perturbation
Association: gene-small molecule associations by differential expression of gene following small molecule perturbation
Measurement: gene expression by microarray

Increased expression (99):
- ACO2 (aconitase 2)
- AIF1 (allograft inflammatory factor 1)
- AKR1B10 (aldo-keto reductase family 1 member B10)
- ANXA2P3 (annexin A2 pseudogene 3)
- APOC1 (apolipoprotein C1)
- AQP1 (aquaporin 1 (Colton blood group))
- ARHGEF10 (Rho guanine nucleotide exchange factor 10)
- ARK2N (arkadia (RNF111) N-terminal like PKA signaling regulator 2N)
- BEGAIN (brain enriched guanylate kinase associated)
- BRINP2 (BMP/retinoic acid inducible neural specific 2)
- CACNA1D (calcium voltage-gated channel subunit alpha1 D)
- CALD1 (caldesmon 1)
- CD4 (CD4 molecule)
- CD44 (CD44 molecule (IN blood group))
- CDC25C (cell division cycle 25C)
- CDH6 (cadherin 6)
- CEP135 (centrosomal protein 135)
- CFAP410 (cilia and flagella associated protein 410)
- CFAP69 (cilia and flagella associated protein 69)
- CHST2 (carbohydrate sulfotransferase 2)
- CHST4 (carbohydrate sulfotransferase 4)
- CLCA2 (chloride channel accessory 2)
- CLDN1 (claudin 1)
- CNN1 (calponin 1)
- COQ8B (coenzyme Q8B)
- CREBBP (CREB binding lysine acetyltransferase)
- DDIT3 (DNA damage inducible transcript 3)
- DNAJB9 (DnaJ heat shock protein family (Hsp40) member B9)
- DSC1 (desmocollin 1)
- EGR1 (early growth response 1)
- EGR3 (early growth response 3)
- EML2 (EMAP like 2)
- FBXL8 (F-box and leucine rich repeat protein 8)
- FLJ11292
- FOSL2 (FOS like 2, AP-1 transcription factor subunit)
- FUS (FUS DNA/RNA binding protein)
- GAP43 (growth associated protein 43)
- GATA4 (GATA binding protein 4)
- GEM (GTP binding protein overexpressed in skeletal muscle)
- GFER (growth factor, augmenter of liver regeneration)
- GGA2 (golgi associated, gamma adaptin ear containing, ARF binding protein 2)
- GNAO1 (G protein subunit alpha o1)
- GNG11 (G protein subunit gamma 11)
- HGD (homogentisate 1,2-dioxygenase)
- HSD17B3 (hydroxysteroid 17-beta dehydrogenase 3)
- HYAL1 (hyaluronidase 1)
- ICA1 (islet cell autoantigen 1)
- IFIT1 (interferon induced protein with tetratricopeptide repeats 1)
- IGHM (immunoglobulin heavy constant mu)
- IKZF1 (IKAROS family zinc finger 1)
- INHBE (inhibin subunit beta E)
- JAK2 (Janus kinase 2)
- LRP12 (LDL receptor related protein 12)
- LRRC23 (leucine rich repeat containing 23)
- MANBA (mannosidase beta)
- MAX (MYC associated transcriptional regulator X)
- MFAP3L (microfibril associated protein 3 like)
- MNMIP1 (manchette microtubule inner protein 1)
- MUC4 (mucin 4, cell surface associated)
- MYL4 (myosin light chain 4)
- MYOZ3 (myozenin 3)
- NKX3-2 (NK3 homeobox 2)
- NTN1 (netrin 1)
- ORAI2 (ORAI calcium release-activated calcium modulator 2)
- OSMR (oncostatin M receptor)
- PCDHA6 (protocadherin alpha 6)
- PGR (progesterone receptor)
- PHYHIP (phytanoyl-CoA 2-hydroxylase interacting protein)
- PIGR (polymeric immunoglobulin receptor)
- PLCL2 (phospholipase C like 2)
- PLD1 (phospholipase D1)
- PLPP3 (phospholipid phosphatase 3)
- POM121 (POM121 transmembrane nucleoporin)
- POPDC3 (popeye domain cAMP effector 3)
- PPP4R4 (protein phosphatase 4 regulatory subunit 4)
- PPP5C (protein phosphatase 5 catalytic subunit)
- PRKAR2A (protein kinase cAMP-dependent type II regulatory subunit alpha)
- PSMB1 (proteasome 20S subunit beta 1)
- PTGER3 (prostaglandin E receptor 3)
- RAD54B (RAD54 homolog B)
- RFPL3 (ret finger protein like 3)
- RGS5 (regulator of G protein signaling 5)
- RIMBP2 (RIMS binding protein 2)
- RNF19B (ring finger protein 19B)
- SHFL (shiftless antiviral inhibitor of ribosomal frameshifting)
- SIGLEC8 (sialic acid binding Ig like lectin 8)
- SIX1 (SIX homeobox 1)
- SLC67A1-AS (SLC67A1 antisense RNA)
- SLC6A20 (solute carrier family 6 member 20)
- SPRR2B (small proline rich protein 2B)
- TBX10 (T-box transcription factor 10)
- TGM2 (transglutaminase 2)
- TNFAIP3 (TNF alpha induced protein 3)
- TPSG1 (tryptase gamma 1)
- TRAF3IP3 (TRAF3 interacting protein 3)
- TRIM36 (tripartite motif containing 36)
- TTC38 (tetratricopeptide repeat domain 38)
- TUBA3C (tubulin alpha 3c)
- WAS (WASP actin nucleation promoting factor)

Decreased expression (99):
A4GALT ABL2 AFAP1 AFF4 ALDH1A3 ALKBH4 ANKRD28 AR ASPN ATP8B2 BICRA CBX7 CCDC186 CCP110 CD3D CDK20 CHKB CHRM3 CLCN6 CYP1A1 CYP26A1 DGKE DNAJB2 DNMT3B DOK5
DYSF EXOC5 FAAP100 FAM110B FBXO31 GLI3 GNA13 GRPR GRTP1 GTF2I HOXB2 HP1BP3 HSD17B1 IDI2-AS1 IFT70A IL12RB1 INCENP IPO8 KCTD20 KDM8 LIME1 LLPH LOC202181 LOXL3 LRIG1
LYPD1 MAP3K2 MAST3 MBNL3 MED9 MICAL1 MT1HL1 N4BP3 NOS1AP NPM3 OPRPN PCDHA9 PGPEP1 PLD3 PLEKHA6 PLEKHM2 PRDM14 RAC3 RELB RNF141 SCAI SCGB2A2 SEMA4A SFRP5 SLC12A8
SLC3A1 SLC44A1 SLC8B1 SLC9A2 SMU1 STON1 SYNC SYTL2 TCTN1 TOP6BL TRABD TRMT9B TUT1 UBTD1 UPK3B USP27X WDR62 WDR76 ZC3H3 ZFP30 ZMAT5 ZNF324 ZNF33B ZNF692

Gene list: butyl hydroxybenzoate-6446
